SRPK1 knockdown 96h HEPG2
Homo sapiens, Enrichr library L1000 Kinase and GPCR Perturbations

Set type: genes differentially expressed after knockdown, knockout, mutation or overexpression of the named gene
Resource: https://clue.io/

Up-regulated or higher (300):
ADAM20 ADAM5 ADAMTS20 ADGB ADNP2 ADORA2B ADTRP AFDN AFF3 AHDC1 AK1 ALDH1A2 ALOX15B ANKRD26 ANXA2P1 API5 APOC2 ARL15 ASB8 ASMTL-AS1 ATF7IP ATP2B3 AURKC BAG3 BANK1
BBS7 BCL2 BCL7A BET1 BFAR BNIP2 C8A CA1 CACNA2D3 CAMK1G CATSPERG CCDC93 CD19 CD58 CDK3 CETN1 CFAP410 CHRND CLCA3P CLEC16A CNR2 COL6A3 COPB2 COQ6 COX7A1
CPEB3 CRAT CROCC CRYGD CSRP2 CTTN CYP2D6 DDB1 DDX47 DELE1 DENND4C DESI1 DGKB DHCR7 DIAPH2-AS1 DLGAP2 DNAH7 DRICH1 DSG1 E2F1 EFNA5 ELOVL5 EMSY EN2 ENG
ERCC4 ESPN ESS2 EXOC7 EXOG FAM135A FAM204A FAM89B FARP2 FASN FCAR FCF1 FDXR FGF6 FKBP1A FKBP8 FLJ20712 FLJ22184 FLT4 FOXI1 GALR1 GALR2 GAN GATA2 GATA3
GFRA3 GGCX GHR GIT2 GLE1 GLRA2 GLRA3 GOLGA6A GPR85 GRIN2A GRM3 GRM5 GRM6 GSTCD GUCA2A HCN2 HDAC6 HECW1 HERC4 HGS HPS6 HRC HRK HSD17B6 HSD3B2
HTR1B HUWE1 IL7 INHA KCNS1 KCNV1 KIAA0319 KIR3DX1 KLF8 KLHDC2 KLRG1 KRAS KRT9 L2HGDH LARP4B LAS1L LDHA LINC00328 LMAN1L LOC100131298 LOC100507164 LPAR4 LRRTM4 LTN1 LUZP4
LYPD3 LYRM9 MACF1 MAGIX MAP3K19 MAP3K20 MAPK11 MAPKAPK5 MAPKAPK5-AS1 MASP2 MAZ MC2R MCF2L2 MCRS1 MED14 MED31 MIR9-1HG MN1 MRPS18C MS4A2 MSMB MTSS1 MYO5A MYOD1 NAA40
NEU3 NOS1 NPY6RP NR1I3 NR2C1 NR4A2 NUMB OR1A1 OR52A1 OR7E87P PAH PAWR PCDHGA1 PDCD1LG2 PDPR PGLYRP4 PHAF1 PHC3 PLA2G2F PLAAT2 PLCL2 PMS2P4 POLD2 POLR1E POLR2B
PPP2R5D PPP5C PRB4 PRKAA1 PRKAG2 PRMT8 PRY PSG3 PSME2 PTPN21 PTPRF PUF60 RAB28 RAD52 RAPGEF2 RASA1 RBBP9 RBMS2 REL RFPL1 RNF208 RNGTT ROGDI RORA ROS1
RPH3A RPL23AP53 RPS2P45 RPUSD2 RSF1 RSPH6A SCARB1 SCUBE3 SERPIND1 SIDT1 SIRT5 SLC1A3 SLC22A14 SLC6A7 SLCO1C1 SOX21 SPRING1 SRD5A3 SRF SRGAP3 SULT2A1 SUPT16H SUSD5 TAAR3P TAS2R14
TBX10 TBX5 TBX6 TBXA2R TESPA1 TEX15 TH THAP12 THAP3 TIAM2 TLE4 TMEM184C TMEM267 TMEM53 TNFRSF10D TNFRSF9 TNFSF18 TNNI3K TOX4 TP63 TPSG1 TRAF3IP2 TREX2 TRIP6 TRPC4
TRPC5 TSNAXIP1 TXLNG UCKL1 UNC5C USP24 VENTXP1 WDR41 WDR48 WDR7 WHRN WNT10B WNT8B YTHDC1 YWHAH-AS1 ZC3H14 ZCCHC4 ZDHHC8BP ZFY ZKSCAN1 ZNF355P ZNF710 ZNF770 ZNF839 ZSWIM1

Down-regulated or lower (300):
ZWILCH, BANP, CT62, RASA4, ZBTB5, PPIP5K1, EEF1A1, COL4A4, PLD2, HNF1A, SCGN, RALGAPA1, TBC1D2B, TRIM37, TVP23B, ATP13A2, C1orf216, TAOK2, GMPPA, SLC22A8, APBB1, LINC00312, FKRP, PLXNB3, GOSR1,
MRM2, ATG4B, MTDH, NDUFA5, PHF20L1, SLC7A6, TUSC2, SLC16A8, ATXN1, NLGN4X, PHLDA1, COQ2, ATP1B3, LOC100507630, FUZ, FUT8, AFAP1, LSM14A, CHST15, RABIF, FAM182A, GMPS, RECQL5, SELL, HROB,
RANBP10, TGFBRAP1, STXBP2, PPBPP2, TCP10L, ASB13, SLC5A2, TTLL3, FMO1, PGM5, WRNIP1, PDIA2, WDR55, MRPS11, TIAL1, NF2, KRT83, RNF111, RIPK4, SDHB, SARAF, AGO1, PCDHGB5, ECM2, TRIB1,
HSD17B4, CYTH3, TDRD3, HTR6, CDK4, PSEN2, RIPPLY3, LYPLA2P1, HOXA3, RBM34, RNFT1, MRM1, BICDL1, PPARG, DLG4, PLLP, DAG1, PIK3R4, HIC1, APC2, H4C1, SLC35E2A, NOX3, ASIC4, NDUFA2,
NALF1, MAPK4, FOXC2, INSM1, PAX8, CNNM2, CNOT9, NAGLU, PSMC5, ADRA1A, POLR1G, NPTXR, ESD, SEPTIN7, GCNT2, CAPN7, SRSF8, PSPN, SEMA3B, DLX6, RPS18, PRNP, SLC34A1, TMEM63A, S100A13,
RPS13, CRBN, TTC4, PKD1L1-AS1, BMI1, KCNF1, ASPA, JRK, LCMT2, ATP1A3, ACOT11, RRBP1, FN1, OSBPL10, DLEU1, MAGEB4, GDF10, MINDY2, RPS15A, C2CD5, HTR1F, MVP, SPHK2, ZMPSTE24, CCND3,
ZNF276, PRIM1, INPP5J, LRP8, TRPC1, ANKRD36BP2, SAA3P, SPDL1, SGCD, CFAP43, GFM1, PABPC3, PLPBP, OR3A3, EIF3J, TUBA1C, EFCAB11, PPP1R14B, PLXNA2, INPP5K, ARVCF, EPCAM, ABCC8, NBR1, GPR107,
TBL1Y, SLC18A3, PCNP, KCND1, C6orf47, EFHC1, MTNR1B, TPO, OR7C2, DDX39A, DSP, BMP6, ERCC5, DNASE1L1, SOAT2, SPTB, TP53I3, GFRA2, PNLIPRP2, SET, CRELD1, ITSN2, TMEM135, RPL41, OR10H2,
PHKG2, ERVMER34-1, ENTPD2, ARSB, GGPS1, KRT8, PPIA, ABCD2, PDE1A, UBA7, ZNF250, SFI1, SLC19A2, SLC37A4, IGLL1, HOXC5, MYCNOS, IL5RA, EFCC1, EXOSC2, COX11, DOK3, FAM171A1, SRSF3, MAGEB3,
ITGB5, TCL6, TMEM50A, OR7A17, IRAK1, AGPAT4, GNAS, SLC6A6, YEATS2, RNASEH2B, PXMP2, ATP6V0B, IQSEC2, EDC3, FBLN5, INSL6, CLTC, AP3S2, SYNJ1, HIF1A, MRTFA, PIERCE1, H4C5, FAM106A, DDX27,
CCNF, DYRK1B, OR3A2, GALNS, ZFHX2, C14ORF56, TNFRSF21, NCAPG2, ZWINT, OVOL2, CRYBB2P1, MOCS2, EIF4EBP2, CDK16, ASAP1-IT1, CCRL2, KIF5C, NALF2, GRIK5, TOLLIP, CCNL1, RPS23, GPR37L1, DOHH, ADRA1B,
BLTP2, UPF3B, TOR1A, ITCH, RNF13, RAB15, TJP2, NOX4, ZBTB35, RPL7A, FAM66D, DNAJC4, UNC119B, ZFTA, IL27RA, CLCN2, ACD, CRYBA2, VDR, PTH1R, FHL5, ENTR1, AP2A2, RERGL, RPLP0
